Set: Sodium-Butyrate
Species: Homo sapiens
Database: Enrichr library LINCS L1000 Chem Pert Consensus Sigs
Set type: genes differentially expressed after treatment with a drug or compound
Resource: https://maayanlab.cloud/sigcom-lincs/#/Download

Up-regulated or higher (247):
NDRG2, ZNF586, ANXA4, YME1L1, MDK, AKR1C2, RIMBP2, SLPI, IKZF1, SRSF1, DSP, EMX2, IMPA2, GANAB, EYA2, VNN1, DVL1, IFITM1, SIGIRR, FKBP5, CLDN4, TFAP2C, SFN, LYPLA1, BACE2,
TKT, CHL1, NLRP2, SYNGR3, CYCS, PFKL, BAD, PIK3R1, APOC1, LAPTM4B, CAPN3, ACSM3, TBC1D8, MUC5B, GABRP, ITPR1, TUBB, LTF, ST6GALNAC2, GSR, PUF60, EIF2S3, PRDX1, DDX3X, KRT19,
DLX5, GNAI1, SMC1A, FOXG1, HDAC9, POPDC3, LCP1, ARHGAP12, UPK1B, RAB25, KRT14, PACSIN3, SERPINB2, TNNC1, PHKA1, PRKCH, THBS2, PTK7, GGCT, FZD7, DDAH1, SYT1, KLF5, TMPRSS4, PLPP2,
CRLF1, MAP7, CXCL3, RARRES1, GLUL, ZNF207, SNAP25, SLC16A6, IGFBP6, IFITM3, DLD, RAB40B, TCN1, POLR1D, NBPF10, ARL6IP5, FAM3C, TACSTD2, MMP10, RCAN2, ANXA10, MFAP5, PERP, KRT17, IGFBP1,
AZIN1, GALNT14, PLAAT3, BASP1, ANXA1, SLC6A6, FTH1, HGD, OXA1L, CRYM, VLDLR, HLA-DQB1, CXCL13, PTPN3, EPB41L4B, MUC16, PTGES, LEPR, SH3TC1, PECR, MACROD1, DGKZ, COL4A5, AGR2, HEBP2,
PTBP3, RAD23B, PLCG2, ALDH1A1, NCALD, FGG, PDP1, CP, ZFAND1, DUSP2, STK39, STK3, LRRC15, SERPINB9, PODXL, NME5, LRP5, ARHGEF4, C3, FOXC1, RAMP1, UQCRB, HES1, GRK2, CD163,
NSMF, MCOLN1, BBOF1, ELF5, NUDT3, CIAO3, IQCE, ELF3, COL4A6, SEMA4C, SCGB2A1, FBXW7, AR, PCP4, COL18A1, SEMA3B, GNAS, ANO3, EFNA1, EPCAM, PTP4A1, MEF2C, WFDC2, ADAM28, OSR2,
PPIC, MBP, DMD, AKAP12, DEPTOR, MYT1L, MAN1C1, PFN2, TJP2, CAPZB, RRBP1, NXN, MYRF, UBR5, KYNU, NR2F1, ASPN, SIK1, ALDH1A3, MYH10, ISLR, MET, FZD10, LY6E, CYB5R2,
PKP3, CYP1B1, GOLIM4, POLR2I, PDGFRL, MYBPC1, F5, TFPI2, SRC, RPS4Y1, PCBP4, POLG2, CLDN10, APLP1, PRMT1, MSMB, FAM149A, STEAP3, SAT1, MAGEB2, IDH2, GRB14, STK26, CDR2L, PDE10A,
AKAP13, GAMT, BPIFA1, TPD52L1, TESC, PAK1, KRT7, PLAAT4, ENC1, RRS1, ESRP1, RHOD, DEFB1, C4BPA, CXCL2, CES1, AHCY, PHYH, FUCA1, MARCKSL1, VDAC1, ITGB4

Down-regulated or lower (245):
ABAT, ABLIM1, ADAMTS5, ADGRL4, ADIRF, ALDH1A2, ALOX5, ANK2, APOA1, APOL3, APOLD1, AQP3, ARHGEF6, ARNT2, ASAP1, ATF3, ATP10B, ATP6V1D, ATP8B1, AUTS2, BCAM, BEX3, BEX4, BIRC3, CANT1,
CASP10, CAV1, CCN1, CD34, CD3D, CD40, CD93, CDH2, CDH6, CDKN2C, CEACAM1, CEACAM6, CENPU, CES2, CES3, CHI3L1, CHMP6, CITED2, CLCA1, CLDN5, CLIC5, CLTB, CNN3, CRK, CRYBG1,
CSF2RB, CSGALNACT2, CSRNP2, CTSS, CXCL10, CXCL12, CXCL6, CYP51A1, DAAM1, DCHS1, DEFA5, DEFA6, DHCR24, DHRS2, DIP2A, DLC1, DNAJA3, DOK5, EAPP, EIF1AY, EMP1, ESYT1, FABP1, FABP4, FABP5,
FGF13, FHL1, FILIP1L, FOXF1, FSD1, FUT8, G0S2, G3BP1, GALC, GALNT6, GAREM1, GAS6, GATA3, GOLT1B, GPA33, GPR171, GREM1, GSDMB, GSPT2, GTF2H3, HBB, HERC5, HMGCS1, HSD11B2, HSD17B7,
HSPB8, ICAM2, ID3, ID4, IFI16, IFI27, IFI44, IFI44L, IFI6, IFIT3, IFNGR1, IGFBP5, IKBKE, IL32, IL7R, IRF8, ITGB7, KDM5D, KLF7, KRT20, KRT81, LAMP3, LCK, LEF1, LEPROT,
LIMA1, LPL, LRRN3, LTB, LXN, LYPD1, LYZ, MAB21L2, MAF, MAMLD1, MAP2K5, MATN2, MCAM, ME2, MMP3, MSMO1, MT1E, MT1F, MT1G, MT1H, MT1HL1, MT1M, MT1X, MUC2, MXI1,
MYBL1, NDE1, NEBL, NEDD9, NEMP1, NETO2, NFATC3, NR3C1, NSG1, NUSAP1, OASL, ORMDL2, P2RY14, P3H2, PAPSS2, PAQR3, PARM1, PDLIM4, PELI1, PGAM1, PIK3CA, PLA2G2A, PLVAP, POLR1B, POLR2A,
PPARG, PPP1R13B, PRDX2, PRUNE2, PTGER4, PYROXD1, QKI, RAB11FIP1, RASGRP1, RASSF2, RCBTB2, REG1A, REG3A, RELB, RGCC, RGS5, RHOBTB3, RND3, RNF128, RUBCNL, RUFY2, S100A10, S1PR1, SAMD4A, SCD,
SDCBP, SEMA5A, SFRP1, SGK1, SKAP2, SLC12A2, SLC39A14, SOD3, SPARC, SPINK4, SPOCK2, ST6GAL1, STC2, STK17A, TAL1, TAOK1, TBX2, TBX3, TCF7, TFPI, TGFBI, TGFBR3, TIMP3, TMBIM4, TMEM255A,
TMSB15A, TMT1A, TNC, TNFAIP6, TNFSF10, TRIB2, TSC22D2, TSPAN6, TUBB2B, UCHL1, WFS1, XYLT1, YIPF6, YWHAE, ZBTB20, ZEB1, ZFP36L1, ZNF160, ZNF721, ZW10
